Gene list: CRCGN016_MCF10A.TP53.M_24H:A06
Species: Homo sapiens
Database: Harmonizome dataset Carcinogenome Chemical Perturbation Carcinogenicity Signatures
Description: DMSO perturbation at 24 h in MCF10A.TP53.M (Carcinogenome)
Set type: small molecule perturbation
Association: gene-small molecule perturbation associations by differential expression of gene following small molecule perturbation
Measurement: gene expression by L1000 assay

Increased expression (7):
- AGL (amylo-alpha-1,6-glucosidase and 4-alpha-glucanotransferase)
- C2CD2 (C2 calcium dependent domain containing 2)
- CEBPD (CCAAT enhancer binding protein delta)
- FCHO1 (FCH and mu domain containing endocytic adaptor 1)
- GFOD1 (Gfo/Idh/MocA-like oxidoreductase domain containing 1)
- PKIG (cAMP-dependent protein kinase inhibitor gamma)
- SYNE2 (spectrin repeat containing nuclear envelope protein 2)

Decreased expression (6):
- NGRN (neugrin, neurite outgrowth associated)
- UFM1 (ubiquitin fold modifier 1)
- KIF14 (kinesin family member 14)
- EXOSC8 (exosome component 8)
- MAP4K4 (mitogen-activated protein kinase kinase kinase kinase 4)
- MTFR1 (mitochondrial fission regulator 1)
